Set: Seventeen invasion driver crc contributing, PMC4980997 (Table1)
Species: Homo sapiens
Database: Enrichr library Table Mining of CRISPR Studies
Study: PMC4980997
Set type: hits from tables of published CRISPR screens

Genes (17):
- AKTIP (AKT interacting protein)
- DCC (DCC netrin 1 receptor)
- EPHB1 (EPH receptor B1)
- EPHB2 (EPH receptor B2)
- FSTL5 (follistatin like 5)
- JAK1 (Janus kinase 1)
- LATS2 (large tumor suppressor kinase 2)
- MAML3 (mastermind like transcriptional coactivator 3)
- MSH2 (mutS homolog 2)
- NRCAM (neuronal cell adhesion molecule)
- PTPRD (protein tyrosine phosphatase receptor type D)
- ROCK1 (Rho associated coiled-coil containing protein kinase 1)
- STAT3 (signal transducer and activator of transcription 3)
- TCF7L2 (transcription factor 7 like 2)
- TTN (titin)
- TWIST2 (twist family bHLH transcription factor 2)
- WNT9B (Wnt family member 9B)
